BRD-A08709697_Heliotrine_VCAP_24.0_h_10.0_um
Homo sapiens, Harmonizome dataset LINCS L1000 CMAP Signatures of Differentially Expressed Genes for Small Molecules

Set type: small molecule perturbation
Association: gene-small molecule associations by differential expression of gene following small molecule perturbation
Measurement: gene expression by L1000 assay

Increased expression (8):
LRP2, MAGEA6, NREP, PFKL, MAGEA3, LGALS1, SERPINA1, 1060P11.3

Decreased expression (10):
ADGRG2, CD44, CP, DEGS1, LAPTM4B, MTDH, NOP56, PCNA, SCD, SLPI
